# GSE151782_2_v_7_aim2_mouse

Organism: Mus musculus (genes given as human orthologs)
Source: Harmonizome dataset RummaGEO Gene Perturbation Signatures
Set type: gene perturbation
Association: gene-gene perturbation associations by differential expression of genes across RNA-seq samples from NCBI GEO
Measurement: gene expression by RNA-seq

wt 0h strain background c57bl6 /variation control spleen cd4+ cells vs aim2 / 3h strain background c57bl6 /variation stimulation anti cd3/cd28 spleen cd4+ cells ko (RummaGEO, )

Increased expression (626):
MMACHC, HUS1, PTPN6, TFDP1, UBASH3B, GALK2, SLAMF9, IRAK4, RUVBL1, RPL7L1, KPNA2, SLC33A1, CAMK1, ZYX, LY6K, CTPS1, TBL2, GRAMD1B, PTPMT1, TNP2, HSPH1, CEP41, IFNAR2, ATG9B, JAML,
MSANTD7, STRADA, RBMX2, SLC25A39, ALCAM, SAMHD1, CCL17, CHST7, GCK, HIVEP3, STAT2, TYK2, FZD1, PTPN7, USP18, BBS12, RAB19, IFT52, PSMD12, AK7, FOXP4, DNAJC2, AKR1E2, MAPK12, POFUT1,
PSMB9, DCTD, MOV10, CPED1, CUX1, METTL15, ADPRH, INVS, CCDC122, GADD45G, SPPL2B, UNC80, SOCS1, STAP1, CALHM6, BTBD9, NOA1, CHLSN, BIN3, IRF4, SKIC8, CEP131, PTGER4, GFM1, EVI5,
UTP23, OTULIN, SIRT2, CRELD2, ST3GAL1, FBXO36, SPAG7, RMI2, MAD2L2, EPCAM, TSEN2, MB21D2, MAPK13, IRF8, NUDT22, MGAT2, STC2, MAPK4, DNM3, STAC3, GATAD1, VPS35L, TUFM, PLA2G6, IL10RA,
MISO1, RPN1, RAB28, PHF19, MTHFD2, SLAMF8, APOBEC3H, SLC2A6, PLXNC1, KLHDC2, COQ8B, USP5, LAMA5, DIMT1, SYNPO, CRACDL, CDC42BPA, UBA7, LSS, ANKRD27, TBC1D9, TUBB4B, GJD3, CTSZ, FBXW5,
YWHAG, DAPP1, DHRS3, MPP7, LAD1, METTL21A, SLC25A11, HTR6, TMEM238, PTGR2, POMGNT1, MYD88, PRKCA, MLH3, CD48, SOCS2, THOP1, PGM1, CSF1, IRF1, GFM2, RGS1, PPA1, BTBD19, SH2D6,
TMEM132A, GTPBP10, MEIS1, GALE, YIF1B, THAP1, ZFAND3, EGR1, CHSY1, ST13, NOL12, GBA1, ELOF1, SNAP47, LCP1, SERPINC1, ADA, SEMA7A, BABAM1, FBXO39, GPR84, LIF, TSEN15, F2RL2, IL4,
AMPD2, YIF1A, PTX3, GRWD1, PSMD7, DARS1, UBXN8, NOP58, RAB31, ERC1, BCL2L1, RPS6KC1, SLC16A2, HIKESHI, SRF, OGFR, GGCX, HEMK1, ZMYND19, CHMP2A, IL3, RRP15, EML1, TVP23B, SSBP4,
ELP5, SH3BP2, OR52D1, MYO1D, GATA1, LRRC20, TPBG, MAGED1, HK2, DENR, TMED1, ZNF511, ANAPC11, GET3, MIA2, RBM34, ADAMTS6, AGPAT1, EFHD2, TDRKH, IGSF10, MDFIC, FLOT1, TXNDC12, CHST2,
UBOX5, GMPPB, TSR1, SLC25A53, SELP, PGD, PENK, EIF4G3, APH1A, PARP9, MAST2, IGF2BP1, ERCC6L2, POMT1, BLMH, TCHP, LCP2, TEX54, RIBC1, GLIPR1, DOCK4, NCOA7, EBNA1BP2, RGS12, BLOC1S6,
SLC25A47, AARS1, PRPF31, CCDC157, SLCO4A1, ENOX1, PYCR1, ADK, GALNS, TUSC3, KXD1, DPY19L1, ALDOA, WDR1, LGALS3BP, PIANP, TTC9B, XRCC4, MYC, PLD1, TRAT1, MRPL19, CTIF, NOC4L, WDR73,
SORBS3, CCL2, MAPKAP1, CDK4, ERCC1, TKT, RHBDD2, KLHL26, CDCA7, MPV17L2, CCDC124, DDX1, PLD2, ZNF143, ADAMTS18, ZSWIM9, TRIM21, STAT1, ACP1, TG, PAK4, DDOST, AP1S1, PPM1J, CASTOR1,
FFAR2, FUT4, MRPL39, NADSYN1, CHID1, BAK1, IRAG2, STOML2, FBN1, LMAN1, GLDN, NUAK2, ANP32E, GALK1, CYSLTR1, CYB561A3, JOSD2, VPS45, PSME1, CASP6, VWDE, FIBP, YBX1, COQ3, HSP90AA1,
ASAH1, UBL3, SYNGR2, RTKN, GPR83, DBNDD2, AKT1, FAM162A, SLC14A1, CPLX3, TRPM6, PFKFB3, IL2RA, DDN, RRS1, CAPG, SEPTIN11, COPS7A, GFI1, AGPAT5, SCARB1, ARHGAP39, RNF19B, FA2H, CCDC91,
NPY, LIPT1, PIM2, C5orf22, VSIG10L, NUMBL, SPRED1, YARS1, NEFH, XK, SERPINE2, ST3GAL4, DNAJC1, FOXP3, UBE2L6, RHBDD1, MCM5, PRKRA, LHFPL1, TMA16, CNTROB, TXNRD1, CRTAP, DNAJC4, PRODH,
SLC12A4, CCR4, BCL2, BATF2, GATA3, GAD1, SLC7A1, NME7, STX6, ZNF768, SLC9B2, LIMK2, UMAD1, FANCD2OS, KATNAL1, TSPYL5, BBLN, MGARP, DUSP22, TLCD1, CXCL9, ALG8, CNDP2, SSR4, NAA10,
NFIX, PA2G4, MPP1, ZNF296, SQLE, PGGHG, LRRC61, TARS1, AOPEP, KCNJ3, CASTOR2, AAAS, RALB, ADARB1, EIF2AK2, COL6A2, LSMEM2, FXYD1, NHP2, POLM, PARP12, PACSIN1, XAF1, RUSF1, AEN,
NDUFS8, DERA, ICAM1, BCAT1, YBEY, GCSH, PARVG, STING1, PSMC3, NUDT5, TBCCD1, LYRM7, MAP4, SIRT3, MPG, TPST1, CRTAM, IL2, TEDC2, FAS, PGBD1, FMNL3, POP1, FOXJ1, PAFAH1B3,
CARS1, SLC52A2, AHSA1, QNG1, CNN2, ZBTB8B, RTP4, GSAP, HYAL2, CSTF3, BPHL, TIGD3, TMEM260, PMEPA1, FAM114A1, POLE2, FABP5, METAP2, USP11, HLA-DMA, PARP3, PROS1, ZNHIT1, CASP8, MC1R,
RBM47, IFT38, GP9, DPAGT1, PDE6D, NT5M, HRH4, SLC25A20, LAP3, MAP7D3, PARP14, EPGN, C3orf18, COL24A1, ESYT3, CLPTM1L, CISH, UROS, GLB1, INSL6, LY6D, USP35, WARS1, STIP1, MEA1,
BCL7C, UNC13B, TAFA3, MRPL17, UNC13D, SPIN4, PALS2, BAD, PDF, SSU72, CCDC61, TMEM140, CPNE5, RRAGD, SRR, FLAD1, RBPJ, GLMP, FBXL19, PLOD3, PHACTR1, DLG4, SLAMF7, TBC1D7, ALDH18A1,
COMMD6, C9orf152, EVPL, ZDHHC6, YIPF1, SMPD3, TNF, SEPTIN9, TBX21, SLC37A2, ASRGL1, QSOX2, FRMD4B, TUBA1C, EDF1, BLVRA, GUSB, GTF2H3, ZC2HC1A, ZNF76, MSANTD1, KCNC2, CALHM5, GLIPR2, CFDP1,
PPP3CC, PRORP, EXOSC9, AACS, DECR1, METRNL, MVP, DCTPP1, BATF, PSMA7, CELSR3, TREML2, CAPZB, CD274, GPR137, FANCG, LRWD1, POMK, TNFRSF9, NUDCD1, PPIH, RECQL5, CCDC191, HDHD3, AMH,
ACSF3, ELOVL1, ORAI3, NTRK1, ARFIP2, ANKRD28, MRM3, FRRS1, SRM, CYP27B1, ELMOD3, GSTZ1, NUCB1, CEP89, NUTF2, PLEKHG2, NUP37, GTF2F1, SCLY, B4GALT5, GHDC, SEPTIN10, MCOLN2, ECI1, NUDT19,
CHTF18, PSMB8, MACROH2A2, TOR3A, TAF12, UCHL1, SMIM33, AK2, KYAT3, MSRB3, COQ4, MVB12A, AOC2, TSEN54, HSD17B7, TAP1, VMP1, PRNP, TGM1, ELMO2, PFAS, NAA38, PARP2, GNG12, SENP1,
MAPKBP1

Decreased expression (1092):
ACCS, SETMAR, ATXN3, PITPNM1, SETD3, THRA, EPB41, ARRB2, TNFAIP3, SNRK, MCTP2, MZT1, CAPN7, SARAF, CD28, MAP4K3, PABPC1, DENND2D, ARHGAP29, CD55, MAPK14, CPEB2, BIRC2, SMC6, FAM107B,
EMSY, TDRP, GAPVD1, TOP2B, GINM1, TAB2, MSL1, TOB2, SLK, TCP11L2, LDLRAP1, RP9, SHPRH, ZNRF1, PCMT1, LTO1, ATXN7, PAFAH1B1, PXK, EML5, CPSF4, DNAJC28, MSL2, RBM39, BLTP1,
CCBE1, CNNM3, BCLAF1, PNRC1, NRDC, EEIG2, RPS6KA5, ZW10, NR1D2, ZNRF2, ZNF710, GYPC, UBN2, SLC25A51, LAPTM5, GOLM1, EPHX1, PGPEP1L, PPM1D, ZMYM1, RSRC2, LHFPL5, FBXO25, RNF38, HYLS1,
PRRC2B, SH2D3C, SLC39A11, BRD1, CCNDBP1, MEPCE, DDX47, SLC25A35, NT5C2, DUSP11, PPP4R2, WNT5B, GLYR1, BRWD1, NIPAL3, PCCA, KLHL21, MAP3K9, VOPP1, TIPE2, SLC35D1, HELZ, RASA3, SLC38A2, CENPT,
KCNN2, PCED1B, SCML4, MTURN, EZH1, SFXN3, ARID1A, ZMYM2, ITGA10, MACROD2, STK4, HINFP, ARRB1, ACSF2, KDM2B, ZFP36L2, MTMR14, SLC44A1, GCC2, C6orf62, REV3L, SMURF2, DENND4A, DCAF5, MMP11,
TOB1, RCBTB2, SS18, ACP5, GRIK1, ZNF655, ANGEL2, MTF2, SERINC3, BTBD7, SIAH1, RNF146, PERM1, TBC1D20, SMPD2, NTAQ1, COMMD7, GIT2, IRF2BPL, DGKE, NRBP1, CEP350, GCH1, FRMD8, SHLD1,
MARCHF6, DYRK1A, DDI2, LMBRD1, TBC1D10B, CHP1, FRAT1, CCNY, KLHL24, DENND1A, UBE2H, KIAA0040, BFAR, DNAJC6, FOXJ3, ZBTB44, SLA2, UBE2D2, PPP1CB, SUN1, RMND5A, PRKAA1, STEEP1, ADI1, MBTD1,
CREBBP, GPRC5B, KSR2, UBN1, LRIG1, IL7R, PGAP1, AFF4, HNRNPDL, SFMBT2, TSPYL1, BTBD6, ENPP1, BIN1, SLC35E2B, EXOC4, ZNF592, DGKA, TOM1, ETNK1, RAB21, NSG2, MFN1, ZDHHC9, CLK3,
PIAS2, S1PR1, B4GALT7, REXO5, TFEB, ING3, PGM2L1, CASP2, RBFA, PPP2R5A, PPM1L, MATR3, DVL2, ARPP21, ACTR10, SLC38A12, LMBR1L, PLEKHM3, IP6K2, MTSS1, CLPX, TRAK2, OTUD3, CDS2, CPM,
HSDL1, FKBP3, YPEL2, SLC9A9, UBASH3A, RRAS2, TACC1, BAIAP2, PWWP2A, STK38L, CAPN3, KLF11, CFAP20, KLF6, SRRM1, PIAS1, SUPT4H1, ATG9A, PDE3B, DENND2C, TOLLIP, DEDD2, ANKRD10, ATP8A1, APLP2,
SNX30, FLT3LG, ANAPC5, TPRG1L, SNTB1, STK40, RBM12B, CTSD, PRKAG1, ZNF326, WDR48, COMMD8, KBTBD2, CNNM4, TMEM120B, DYRK2, ARHGEF18, S1PR4, PPP6R3, ZFR, NSMCE4A, IGFBP4, ZNF597, SMARCD2, DNAJB4,
KAT6B, HCFC2, C1orf74, CERS5, ELOVL5, FOXQ1, JAKMIP1, ITGB7, FANCI, PPFIA1, RBM5, YY1, PLAG1, CTPS2, HID1, TBC1D1, ERO1B, DGKD, TLK2, ALKBH5, UPRT, SBF1, LSM11, IRAK3, CDK16,
PARD6G, KLHL28, HERPUD1, MINDY2, HAPSTR1, CAMK1D, SEC62, KDSR, TMEM184B, C2CD2L, KHDRBS3, IST1, NMT2, ASXL1, PPIL4, USP47, HDAC6, BAZ2B, AP2A2, TPM4, ZBTB1, RAB35, CEP120, CALR, INSR,
BBOF1, CFAP251, ARHGAP45, CTDSP2, RAB5A, CYTH2, ETAA1, MBTPS1, CDK2AP2, LRRN2, RC3H1, TMEM123, RRAGC, DEGS1, TGFBR3, QSER1, FOXO1, RASGRP2, INTS6L, NR1D1, TSC1, USP53, TNIP1, SORCS2, UBE2J1,
ARL2BP, CTNNB1, MSH6, SLU7, MAN1A2, STXBP3, MBD5, AHDC1, RNF103, ELAVL1, YTHDF3, ODF4, TENT5C, GPCPD1, ITPRIP, IFRD1, ORC5, MIP, FRS2, USP38, ATP2A3, RFTN2, ADD3, MRS2, CREB1,
ARHGDIB, RYBP, CDKAL1, ARHGAP1, ATRN, MFNG, MAN2A2, LPP, RBM33, RNF185, FAM78A, WWP1, SPAG4, USP37, ARMCX5, DBF4, OSTM1, GRAP2, IFNAR1, TBC1D16, GPD1L, EXT1, TNFRSF1B, IL17RA, CMTM4,
TBC1D14, FEZ2, PIP4K2A, PNMA2, MAP4K2, ZBTB25, TSC22D2, CYP39A1, CDKN1B, ZNF280B, PRKAR1A, C1GALT1, TSHZ1, HPS3, PINK1, TGIF1, CRYBB1, UNKL, RICTOR, CCDC117, ICE1, MAU2, RPA1, PDCD4, BRAP,
CYTH3, EPG5, MXI1, ZNF664, BRD3, PPM1A, FBXO33, USP15, TSPYL4, TAPT1, RMC1, CCDC186, DZIP1, VGLL4, NPC1, ST8SIA6, PNRC2, FECH, CCPG1, FBRS, FAM168B, MAP1LC3B, TMEM87B, PAIP2B, INPP5A,
ART4, CEP57, ATP6V0D1, CWC25, SLC30A1, KIF1B, ZSCAN10, FBXO3, DOP1A, MACO1, STK11IP, GPBP1, LPXN, DORIP1, SSX2IP, FBXO8, LASP1, HECA, FBXO32, RAMAC, FIBCD1, IMPACT, TPCN1, ATG13, BICDL1,
DCK, IGF2R, HERC1, FHIP2A, KDM5A, BRAF, ZBTB2, CYTIP, FAM117B, MCAM, EDEM3, PTGR3, TMEM63A, IL6R, PTK2, LBR, BAZ2A, CNOT6, GABPB1, HP1BP3, LSM14A, FZD5, DTX4, TXNDC11, ACBD3,
RAB3IP, TMEM170B, CDON, NIPAL1, DEF6, PRDX5, ZFP28, SMCHD1, PRDM10, ZFAND2A, TIPE1, TBX4, HNRNPH1, PPP1R13B, GNG8, MEF2D, PLEKHA1, DHX40, THADA, SSBP2, SQSTM1, CLK1, SLC26A11, TDP2, PEAK1,
STARD5, TMCC1, FOCAD, SKIL, SYTL2, B4GALT1, SLC6A6, SFXN2, KCNIP2, CBX2, N4BP2, FRAT2, ISCA1, TAX1BP1, PIK3IP1, ACVR1B, ZNF385B, DDX5, ZYG11B, JOSD1, SLC49A4, KLF7, CHFR, TUBB2A, SLF2,
MKNK2, ESYT2, RASSF3, SLC6A19, KIF21B, RALGPS2, NFATC2IP, GLA, PDP1, KCTD10, SERAC1, ACBD5, PHLDB3, TPPP, TUT4, UBR2, CNST, WDR45, TMEM108, ZNF652, NPRL2, MINDY1, RHOT1, USP3, NHERF1,
CENPL, SLC25A36, PIK3CB, TRMT13, REPS1, RUNX3, FOXO3, ARL5C, ZXDC, SMC3, ST8SIA1, CSNK1D, RALBP1, ETS2, SERINC1, PRKCB, WDR37, TCF7, FOSB, ZNF395, GTPBP1, SGK3, INTS13, CCNG2, ATF2,
FAM199X, WTAP, SEPTIN1, CIRSR, SKI, NCK2, TMEM243, NTAN1, KLHL6, SLC25A40, TLE4, SETD2, WIPI2, DNAJC5, PHF13, DNAH8, CAMKK1, PCNX1, TMX4, MEX3B, ANKRD50, RYR3, PMEL, CRLF3, SLC25A3,
DAG1, MAP3K2, DYNC1LI1, ZC3HAV1, HEY1, ARB2A, PCSK7, CHD2, SYTL1, MAPK9, CTNS, WDR26, CNKSR2, RCBTB1, CDC14B, TRIM36, SIDT1, ITPKB, GGPS1, CD4, SELENOT, PTP4A2, MON2, FBLN1, PPP1R15A,
USP9X, DMAC2, CHIC2, TRAF5, WASHC4, RHEBL1, ANKRD13C, MAP4K4, RETREG2, AP3D1, HYCC2, LEMD3, RAD18, RIMS3, DONSON, HJURP, ILF2, HSD11B2, TMX3, ARHGAP9, CSRNP2, LFNG, SASH3, SPRTN, SLC35B3,
PIP5K1A, TAF5, SYNE1, SF3B1, NFATC2, TBC1D15, DCAF12, ZNF703, AIG1, FGD3, FBXO42, MMUT, LBH, MATCAP1, GRAMD2B, ZNF524, SHISA5, LRIF1, TCF20, EIF4E3, ZDHHC20, MTFR1, EIF4E2, SAMD8, OTULINL,
CERK, JADE3, CCSAP, SIRT1, AXIN2, SPAST, FANCM, LGMN, EPC2, PDE7A, SS18L1, SMAD4, ENTPD5, DIPK1A, DCAF8, OGA, PREX1, PARD6A, LSM14B, TET3, TTC7A, ME2, ZNF436, SMURF1, CHD6,
IRF2BP2, FBXL20, GRK6, PAN3, TC2N, BROX, NUP98, TP53I13, VPS37B, SRPK2, APPBP2, MBNL1, MMP15, MAGT1, ACOX1, PAIP2, TBC1D10C, UNC50, ZNF740, DUSP1, KIDINS220, PAG1, DAZAP2, SPTSSA, YTHDC2,
TLK1, POLG2, USP2, ABCG1, DESI2, PPARGC1B, UBE4B, ATAD2, USP28, POU6F1, AMIGO2, NIPBL, ARNT, ABI1, UBAP1, VAV3, ARMCX4, MIDEAS, TMEM59, SEC22C, ARL8A, STIM1, ATG2A, NXF1, BCL9L,
RNF2, HEATR5A, TXNDC16, RNF14, LIN7C, ANKRD11, USP33, CELF1, AQP3, MADD, PAQR7, RBL2, ARHGAP31, SIT1, CCNT1, NARF, TXNIP, GOLPH3, ATP6V1D, HELB, COQ10B, SH3PXD2A, MTHFR, LPIN1, GRB2,
CTSF, MAF1, NCAPD3, DBP, SUOX, SCARB2, CCR7, TMC6, SMAD7, CSRP1, CDK2, SSH2, TGFBR2, EIF4B, GALNT6, ACP3, PAK1, ANKH, LARP4B, GRAMD1A, TBC1D31, ABCA1, IP6K1, RSBN1L, SAV1,
STAU1, RTN4RL1, FAM3C, RETREG1, TSPAN14, USP32, RIOK3, ADGRE5, ABL1, PLEKHN1, KREMEN1, HEXIM1, SBK1, MNAT1, USP48, SRPK1, VIPR1, NICOL1, EIF2AK3, RCAN3, UBE2B, MARCHF7, PDE2A, TMEM245, SLC20A1,
TMEM167B, MAN1B1, PROKR2, SNX14, CENPA, PEA15, C19orf38, TLE5, DOCK2, PLCXD2, RHOD, RAB33B, PSIP1, ABCG2, CCM2, FNDC9, SETDB1, ERF, TUT7, RAD52, FBXO45, MTMR10, RAB6A, TRAPPC6B, MAP3K1,
SLC12A7, STX1A, ARMC7, MAT2B, JMY, KMT2E, FAM53C, TBC1D23, FOXF1, SEC63, SYF2, PWWP2B, NBR1, ADCY1, ZBTB10, F12, BTBD10, MTMR12, ZBTB18, CPLANE1, SLC19A3, MIER1, SMC4, GNPTAB, MTMR6,
RETREG3, SETX, CCDC87, ITPR2, ATG14, MAST4, UNC45A, KCTD20, GSE1, AGO1, RFLNB, RGS14, SMYD4, PTTG1, PIK3R1, KDM3A, F2RL1, TNKS2, EDEM1, NRARP, PRKD2, RLF, MDM2, AUH, TBC1D5,
ARMCX2, STK17B, CCDC171, GABRR2, ILF3, SPNS1, LEF1, KLHL25, RBM7, AFF1, CREBRF, ACOXL, DDX46, UGCG, ADIPOR1, AGAP2, CLASP2, EPC1, UBXN7, MACF1, HPS5, ELMO1, DNAJC3, CUL2, USP12,
SUSD6, ORAI2, GPR132, AKIRIN1, PLCG1, CASC3, MOB2, CCDC88C, PDHB, GRK2, POFUT4, P2RY14, FAM91A1, CDT1, IGBP1, ALKBH4, ARHGAP25, ACTN1, CLCF1, ITPK1, PNPLA8, INPP5F, N4BP2L1, SPATA13, ARFIP1,
IDH2, UGGT1, PIP5K1C, SLC15A5, CIMAP3, CD2AP, SAMTOR, STX5, CHMP1B, DIP2B, BRD10, PTEN, HADHB, GUCD1, CD101, DTX1, MXD4, PCNT, FAM8A1, TRPC4AP, JADE1, RAB14, IRS2, RBM38, TBXA2R,
PIP4K2B, HBP1, SLC25A28, OSBPL9, KLC4, IBTK, IER5, NRIP3, ZBTB11, TXNDC15, CRKL, EFHD1, KIAA1328, ABCB9, LIPA, ZMYND8, HNRNPL, IPO9, CREB3L3, RANBP6, LRPAP1, ZNF644, RANBP10, IRF6, PC,
ARID2, SIPA1L1, ATP1B3, TSC22D3, OAT, FBXL3, HERC3, PPP2R2D, ARHGAP15, SLC43A2, PIP4P1, FRY, TINF2, ATG2B, UBXN6, PTTG1IP, PDE11A, SETD7, SC5D, FYTTD1, ZBTB20, SLC9A6, RBBP8, KMT5B, PHF20L1,
DUSP10, PPP2R5C, SUN2, ACSS1, PITPNC1, VWA8, MGST2, STK38, SNX4, CNOT6L, KLF2, TRPM7, BNIP3L, DNAJB12, SETD1B, CBX7, FEM1B, UBALD1, TESC, KDM4B, ATL2, ELF2, KIN, SPPL3, ZFP2,
SDC3, IFNGR2, ULK1, TNIK, AMZ2, GLCE, KLF3, NANOS1, GPALPP1, LRRC8D, RNF145, RNF138, SESN1, PEX5L, UEVLD, ST8SIA4, MORF4L2

Study: GSE151782
Link: https://rummageo.com/term-search?q=GSE151782
